# allantoin-1678

Organism: Homo sapiens
Source: Harmonizome dataset CMAP Signatures of Differentially Expressed Genes for Small Molecules
Set type: small molecule perturbation
Association: gene-small molecule associations by differential expression of gene following small molecule perturbation
Measurement: gene expression by microarray

Increased expression (99):
NLRX1, PEX5, DLX4, MDM2, TFPI, SORT1, COPA, ABCB9, SERPINA5, NF2, BCO1, HNMT, KRIT1, GTF3C5, ERN2, CHRNA3, IKZF1, OSMR, MPPED2, SPART, SH2D3A, ITPR1, ALDH1B1, COA1, ARTN,
SMPDL3B, ZKSCAN5, GNG4, DOK1, PVT1, SLC4A4, PSG9, DCAF4, SGSM3, HMGA1, SEMA3F, METTL16, PIERCE1, RCAN1, EXOC5, UBOX5, ACVR1B, GNA13, MBTPS2, PPP2R3A, CHST7, HFE, ATP9A, YY2, GABRB2,
VAC14, LMAN1, STAT1, SETD2, ATP2B4, BTRC, ZFTRAF1, ENGASE, CUL2, PLK4, ANGEL2, MYO10, TLE1, IL22, CASP8, PATZ1, VIPR2, ZNF787, IL11, SEMA6A, LOC100287590, UBQLN4, PIN4, ITSN1, ZNF236,
TUBGCP3, VEZT, PSPH, LIN7A, ABCA2, PPP4R3A, TAF9B, EHMT1, NF1, MED1, CDK3, INPP5B, FBXO31, PARD6B, ZMYM2, CDC25C, SPTLC2, EIF2S3, ARL2BP, EIF5A, NFS1, NR4A1, PAWR, SMAD3

Decreased expression (98):
ZNF219 SMPD2 FIRRM CUL9 CIC STX5 SERTAD3 TRPC4AP ETAA1 STAG3 KYAT1 SOX12 FHOD1 ABHD14A GMPPA TRAPPC14 NPIPB15 ACADSB DDIT3 GRB7 SEC61A2 FLT4 METTL25B ERO1A CCNT1
SULT2B1 LMBR1L SIX1 IFI35 ZNF250 SPINK4 IPO8 ZNF205 SNAPC2 SLC38A12 DENND4A ARRB2 PPAN TNS2 CABYR GNAZ ELOVL4 KLHL21 MAST3 MITF TLN1 WFS1 PILRB C9orf40 MICAL1
CLDN15 CRYBG3 HPS6 BCOR LOC730101 MTHFSD CCDC88C GNL1 ACYP1 KLHL36 CORO1A TEX30 NOL12 XYLT2 FSTL3 WDR6 ARHGAP17 TESC GLS2 ZNF408 NRGN GPR19 CCT6B LRP5L HMOX1
SND1-IT1 TPRA1 ALPK1 SCAMP4 HINFP PHACTR4 FBXO22 TRAF2 SPIDR PLA2G3 CRYL1 URGCP GNB1L GFOD1 EEF2KMT FSD1 PCBP4 LAMB3 VPS37C CTNNBL1 GSTM2 DRC8 VASH1
